# CPC017 HEPG2 6H-pd 407824-10.0

Organism: Homo sapiens
Source: Enrichr library LINCS L1000 Chem Pert
Set type: genes differentially expressed after treatment with a drug or compound
Resource: https://clue.io/

Up-regulated or higher (80):
- AAGAB (alpha and gamma adaptin binding protein)
- AASS (aminoadipate-semialdehyde synthase)
- ACTG1 (actin gamma 1)
- ADH5 (alcohol dehydrogenase 5 (class III), chi polypeptide)
- AHR (aryl hydrocarbon receptor)
- APOE (apolipoprotein E)
- ARG2 (arginase 2)
- ARHGAP35 (Rho GTPase activating protein 35)
- ASB4 (ankyrin repeat and SOCS box containing 4)
- ASMTL (acetylserotonin O-methyltransferase like)
- ASRGL1 (asparaginase and isoaspartyl peptidase 1)
- ATP11A (ATPase phospholipid transporting 11A)
- ATP2B4 (ATPase plasma membrane Ca2+ transporting 4)
- ATP5F1D (ATP synthase F1 subunit delta)
- ATP6AP2 (ATPase H+ transporting accessory protein 2)
- ATP6V0A1 (ATPase H+ transporting V0 subunit a1)
- ATRX (ATRX chromatin remodeler)
- BICD2 (BICD cargo adaptor 2)
- BOP1 (BOP1 ribosomal biogenesis factor)
- C11orf71 (chromosome 11 open reading frame 71)
- CALU (calumenin)
- CCDC92 (coiled-coil domain containing 92)
- CCHCR1 (coiled-coil alpha-helical rod protein 1)
- CCL18 (C-C motif chemokine ligand 18)
- CCL25 (C-C motif chemokine ligand 25)
- CCR6 (C-C motif chemokine receptor 6)
- CCR9 (C-C motif chemokine receptor 9)
- CCT8L2 (chaperonin containing TCP1 subunit 8 like 2)
- CDH3 (cadherin 3)
- CDHR1 (cadherin related family member 1)
- CHD8 (chromodomain helicase DNA binding protein 8)
- CHRNG (cholinergic receptor nicotinic gamma subunit)
- CLEC4M (C-type lectin domain family 4 member M)
- CROCC (ciliary rootlet coiled-coil, rootletin)
- CYLD (CYLD lysine 63 deubiquitinase)
- DAPK1 (death associated protein kinase 1)
- DBT (dihydrolipoamide branched chain transacylase E2)
- DDIT4 (DNA damage inducible transcript 4)
- DGCR6L (DiGeorge syndrome critical region gene 6 like)
- EI24 (EI24 autophagy associated transmembrane protein)
- EIF3M (eukaryotic translation initiation factor 3 subunit M)
- ELK4 (ETS transcription factor ELK4)
- ERLIN1 (ER lipid raft associated 1)
- GDF10 (growth differentiation factor 10)
- HSD17B11 (hydroxysteroid 17-beta dehydrogenase 11)
- HTR5A (5-hydroxytryptamine receptor 5A)
- IFT122 (intraflagellar transport 122)
- IKBKE (inhibitor of nuclear factor kappa B kinase subunit epsilon)
- JPT2 (Jupiter microtubule associated homolog 2)
- KIF5C (kinesin family member 5C)
- KIRREL1 (kirre like nephrin family adhesion molecule 1)
- KRIT1 (KRIT1 ankyrin repeat containing)
- MAGOHB (mago homolog B, exon junction complex subunit)
- MCUR1 (mitochondrial calcium uniporter regulator 1)
- MEST (mesoderm specific transcript)
- MVB12B (multivesicular body subunit 12B)
- NPHP4 (nephrocystin 4)
- NTRK2 (neurotrophic receptor tyrosine kinase 2)
- PMM2 (phosphomannomutase 2)
- PTK2B (protein tyrosine kinase 2 beta)
- RBM15B (RNA binding motif protein 15B)
- RBM6 (RNA binding motif protein 6)
- RELB (RELB proto-oncogene, NF-kB subunit)
- RNMT (RNA guanine-7 methyltransferase)
- SLC14A2 (solute carrier family 14 member 2)
- SLC25A46 (solute carrier family 25 member 46)
- SLC5A6 (solute carrier family 5 member 6)
- SYK (spleen associated tyrosine kinase)
- SYNGR3 (synaptogyrin 3)
- TNK2 (tyrosine kinase non receptor 2)
- TP53 (tumor protein p53)
- UBQLN2 (ubiquilin 2)
- UTP14A (UTP14A small subunit processome component)
- ZNF93 (zinc finger protein 93)
- ZNHIT1 (zinc finger HIT-type containing 1)
- ZRSR2 (zinc finger CCCH-type, RNA binding motif and serine/arginine rich 2)
- ZSCAN12 (zinc finger and SCAN domain containing 12)
- ZSCAN16 (zinc finger and SCAN domain containing 16)
- ZYX (zyxin)
- ZZEF1 (zinc finger ZZ-type and EF-hand domain containing 1)

Down-regulated or lower (60):
CTNNA1, NPM1, CFAP68, PSORS1C2, NPHS2, DDX19A, STX1A, DOCK6, DSCC1, CD81, CLUL1, CALR, EIF4B, IL16, TMEM97, ECEL1, CREBBP, ICAM3, AKAP13, ATP2C1, CLEC7A, IGFBP1, ARHGAP33, CUL4B, NPHS1,
BCL6, ITGA8, ABCC8, BMP1, CALHM2, ALMS1, UBE3C, TBP, RNASEH2A, ASPH, LMF2, NQO2, EED, EPB41L1, CDK10, CTTN, DSN1, ABCC6, HBB, AAK1, AP3S2, IFI44L, BCAT2, EIF5A, DNTTIP2,
ANKRD12, CUL9, IGFBP2, PWP1, RREB1, CD7, SERPINB13, FGA, PDE4DIP, GAPVD1
